Gene list: CPC014 PC3 6H-BRD-U74615290-10.0
Species: Homo sapiens
Database: Enrichr library LINCS L1000 Chem Pert
Set type: genes differentially expressed after treatment with a drug or compound
Resource: https://clue.io/

Up-regulated or higher (57):
- PMS2P1 (PMS1 homolog 2, mismatch repair system component pseudogene 1)
- NPEPL1 (aminopeptidase like 1)
- PRDM10 (PR/SET domain 10)
- RBM12B (RNA binding motif protein 12B)
- NR2E3 (nuclear receptor subfamily 2 group E member 3)
- DECR2 (2,4-dienoyl-CoA reductase 2)
- ADCY2 (adenylate cyclase 2)
- JUN (Jun proto-oncogene, AP-1 transcription factor subunit)
- WNT7A (Wnt family member 7A)
- ADGRG1 (adhesion G protein-coupled receptor G1)
- ZYX (zyxin)
- MLEC (malectin)
- MAU2 (MAU2 sister chromatid cohesion factor)
- PKLR (pyruvate kinase L/R)
- GGCX (gamma-glutamyl carboxylase)
- PPFIBP2 (PPFIB scaffold protein 2)
- CALY (calcyon neuron specific vesicular protein)
- PVR (PVR cell adhesion molecule)
- DTX2 (deltex E3 ubiquitin ligase 2)
- VPS26C (VPS26 endosomal protein sorting factor C)
- PVALB (parvalbumin)
- MAPK1IP1L (mitogen-activated protein kinase 1 interacting protein 1 like)
- PTPN22 (protein tyrosine phosphatase non-receptor type 22)
- TDRD3 (tudor domain containing 3)
- PRY (PTPN13 like Y-linked)
- TM9SF1 (transmembrane 9 superfamily member 1)
- HNRNPR (heterogeneous nuclear ribonucleoprotein R)
- IGFBP1 (insulin like growth factor binding protein 1)
- AKR1B1 (aldo-keto reductase family 1 member B)
- PIGF (phosphatidylinositol glycan anchor biosynthesis class F)
- ST8SIA3 (ST8 alpha-N-acetyl-neuraminide alpha-2,8-sialyltransferase 3)
- ZSCAN12 (zinc finger and SCAN domain containing 12)
- TBC1D1 (TBC1 domain family member 1)
- TCF12 (transcription factor 12)
- KHDRBS3 (KH RNA binding domain containing, signal transduction associated 3)
- ZKSCAN4 (zinc finger with KRAB and SCAN domains 4)
- NCAPD2 (non-SMC condensin I complex subunit D2)
- WSB2 (WD repeat and SOCS box containing 2)
- HNRNPA3 (heterogeneous nuclear ribonucleoprotein A3)
- ATP2A3 (ATPase sarcoplasmic/endoplasmic reticulum Ca2+ transporting 3)
- ADCK2 (aarF domain containing kinase 2)
- HTR5A (5-hydroxytryptamine receptor 5A)
- ITGB5 (integrin subunit beta 5)
- PRDM16 (PR/SET domain 16)
- ISG20L2 (interferon stimulated exonuclease gene 20 like 2)
- ALDH1A3 (aldehyde dehydrogenase 1 family member A3)
- NOS3 (nitric oxide synthase 3)
- DNMT1 (DNA methyltransferase 1)
- LUM (lumican)
- ALG12 (ALG12 alpha-1,6-mannosyltransferase)
- FAM149B1 (family with sequence similarity 149 member B1)
- KAT7 (lysine acetyltransferase 7)
- IGHM (immunoglobulin heavy constant mu)
- ADH5 (alcohol dehydrogenase 5 (class III), chi polypeptide)
- PSMD10 (proteasome 26S subunit, non-ATPase 10)
- APOE (apolipoprotein E)
- TG (thyroglobulin)

Down-regulated or lower (49):
- ZWILCH (zwilch kinetochore protein)
- CHAT (choline O-acetyltransferase)
- APOBR (apolipoprotein B receptor)
- ZXDC (ZXD family zinc finger C)
- OXCT1 (3-oxoacid CoA-transferase 1)
- CD84 (CD84 molecule)
- ELOVL5 (ELOVL fatty acid elongase 5)
- ABCC8 (ATP binding cassette subfamily C member 8)
- MVB12B (multivesicular body subunit 12B)
- ZSCAN18 (zinc finger and SCAN domain containing 18)
- CALM1 (calmodulin 1)
- FOXG1 (forkhead box G1)
- ZSCAN2 (zinc finger and SCAN domain containing 2)
- DYNLT1 (dynein light chain Tctex-type 1)
- CYLD (CYLD lysine 63 deubiquitinase)
- BMP7 (bone morphogenetic protein 7)
- EPB41L1 (erythrocyte membrane protein band 4.1 like 1)
- ANO1 (anoctamin 1)
- CUL9 (cullin 9)
- SEC61A2 (SEC61 translocon subunit alpha 2)
- BBS4 (Bardet-Biedl syndrome 4)
- AGL (amylo-alpha-1,6-glucosidase and 4-alpha-glucanotransferase)
- PSMA7 (proteasome 20S subunit alpha 7)
- GPAA1 (glycosylphosphatidylinositol anchor attachment 1)
- AICDA (activation induced cytidine deaminase)
- CLOCK (clock circadian regulator)
- BCAT1 (branched chain amino acid transaminase 1)
- CAT (catalase)
- YJU2 (YJU2 splicing factor homolog)
- ASMT (acetylserotonin O-methyltransferase)
- CREM (cAMP responsive element modulator)
- ANKRA2 (ankyrin repeat family A member 2)
- APLNR (apelin receptor)
- SGF29 (SAGA complex associated factor 29)
- IFNA2 (interferon alpha 2)
- C1orf159 (chromosome 1 open reading frame 159)
- STK38 (serine/threonine kinase 38)
- CXCR3 (C-X-C motif chemokine receptor 3)
- AKR1C1 (aldo-keto reductase family 1 member C1)
- ATP6V0A2 (ATPase H+ transporting V0 subunit a2)
- LSR (lipolysis stimulated lipoprotein receptor)
- TWF2 (twinfilin actin binding protein 2)
- EHD3 (EH domain containing 3)
- RRN3 (RNA polymerase I transcription factor RRN3)
- GRTP1 (growth hormone regulated TBC protein 1)
- INTS3 (integrator complex subunit 3)
- H4C4 (H4 clustered histone 4)
- GCAT (glycine C-acetyltransferase)
- CREB1 (cAMP responsive element binding protein 1)
